CPC017 A549 6H-niguldipine-10.0
Homo sapiens, Enrichr library LINCS L1000 Chem Pert

Set type: genes differentially expressed after treatment with a drug or compound
Resource: https://clue.io/

Up-regulated or higher (63):
ADCY9 ADD3 ADH5 AKAP13 ALG12 API5 ARHGAP12 ASRGL1 C2CD5 C5 CALY CBLL1 CCL25 CD68 CDC14B CDH3 CDK10 CDK4 CEP76 CFAP68 CLPX COPS7B COPS8 CPD CUL4B
CYP2E1 DLEC1 DUSP6 ENPP1 FRMPD1 GM2A HUS1 IFT81 IGHM IGHMBP2 IL16 ITGA2B ITGB1BP1 ITGB4 JUN KCNA2 KCNMA1 MTCL1 MVB12B NOLC1 NOTCH1 PROS1 PRPSAP2 PTK2B PWP1
SNCA TALDO1 TANC2 TAPBPL TAX1BP1 TCF7 UBR7 XK ZNF329 ZWILCH ZWINT ZXDB ZXDC

Down-regulated or lower (32):
ABCG4, ADCY2, ADGRB1, ANGPTL2, ARID5B, ARTN, ATF7IP, BAHD1, BNC2, BRD4, C6orf62, CCNF, CD8B, CDV3, CIB2, CXCR1, DNAJC4, DNPH1, DPYD, EGOT, EIF4A1, ERG, ESRRA, FGFR2, KNOP1,
LAMB4, RPN1, RREB1, SLC26A1, TMEM267, TMT1A, XBP1
